# theobromine

Organism: Homo sapiens
Source: DSigDB
Evidence: expression signature from Connectivity Map microarrays

Down in HL60 cells (2):
HOXD13, CEACAM7

Down in MCF7 cells (1):
APP

Down in PC3 cells (1):
- APP (amyloid beta precursor protein)

Up in PC3 cells (6):
HIRA, RCC1, SPATS2L, RAD23B, PIP5K1A, ATM
